Minocycline
Homo sapiens, Harmonizome dataset DeepCoverMOA Drug Mechanisms of Action

A tetracycline analogue having a dimethylamino group at position 7 and lacking the methyl and hydroxy groups at position 5. (Chemical Entities of Biological Interest Ontology, CHEBI_50694)

Link: https://pubchem.ncbi.nlm.nih.gov/compound/54675783
Set type: drug perturbation
Association: gene-small molecule associations by differential expression of gene following small molecule perturbation
Measurement: protein expression by mass spectrometry

High expression (100):
TRAPPC5 ZNF623 PIP TRIB3 SLC6A9 SLC1A4 XRCC2 SESN2 XIRP2 DENND2B CELSR1 PCK2 ZG16B PLXNB1 IFRD1 DALRD3 CCSER1 ARHGDIB SLC7A11 PPARG PSAT1 NOL3 NAV2 ZNF100 GTF2A1
C6orf62 POF1B SLC7A1 MACC1 GIN1 PREX1 CSGALNACT2 GPT2 EGR1 OSGIN1 SLC38A1 ELF4 HOXB9 ZFP62 SERPINE1 METTL26 AFG1L RC3H1 MCTS2 DHRSX PKHD1 TIGD2 B3GALNT1 SNAP91 CEBPB
ZNF658 ABHD18 PLEKHM1 UBL7 SLC7A2 RIOK3 ZSWIM6 MCRIP2 NIBAN1 VRK1 SNX33 AIRIM LRRC8B AZGP1 C15orf61 IFFO2 ARSB HIVEP1 IGFN1 FBXL4 MIER3 RABEP2 ERCC8 COL7A1 PPP1R15B
PTBP1 SLC7A5 DENND5A MYBPC1 SLC6A8 RNF111 PHGDH ANKH MTIF3 THSD4 KIAA1191 KMT2B TTYH3 MICALL1 CES2 INO80D BBS1 FZD2 DST PSPH FANCC PDP2 CORO2B PLA2G12A BTBD7

Low expression (100):
PRDM16 EIF4EBP2 COA5 TTLL4 GPRC5B CRIP1 COA4 HSPA1L SEPTIN5 SET CRADD HERC3 CRCP INPP5J MIB2 RPL26 BLOC1S3 HMBOX1 TTLL5 ZNF654 KRT8 ARID5B SLC19A2 NR1D2 ACTN4
UBE2B ZNF227 ZDHHC2 ZSWIM3 ANKRD36C PET100 MSLN JPT1 B2M DEGS1 RABAC1 MCTP2 PDLIM5 HMGCR CCDC102A MT-ND5 ZNF239 HEMK1 NR1H2 NDUFB7 GALNT11 ARL4A ZNF428 CENPT ZNF362
OSBPL7 HAPLN3 STOML1 ABHD4 TPK1 MRPL52 MT-CO2 HMGCS1 VKORC1L1 SEC61A1 CLASRP C9orf72 NDUFS5 FKBP14 ZNF707 CD58 GATC HSPA8 PCSK9 BDH2 UQCRQ FDFT1 UQCC2 NOTCH3 BCORL1
TNFRSF10D PIM3 TET1 BCO2 KMT2C NDUFA7 PRELID3B NDUFS4 KSR2 COX6C MAGEA12 REEP3 COX5B ANKRD10 COMMD9 PPP2R2D CLDN3 RPS26P11 CDK11A NDUFB4 ZNF175 OBSL1 CEP104 DNAJC6 LMLN
